# Clozapine-69 uM in DMSO-Rat-Primary rat hepatocytes-1d

Organism: Rattus norvegicus
Source: Enrichr library DrugMatrix
Set type: genes differentially expressed in rat or human cells and tissues after a compound
Resource: https://ntp.niehs.nih.gov/drugmatrix/

Up-regulated or higher (265):
Ifrd1, Ybx3, Pelo, Nap1l1, Stbd1, Ntmt1, Slc48a1, Dgat2, LOC103690178, Mthfd2, Acy1, Rpl29, Ptpn11, Gspt1, Hbp1, Serp1, Sypl1, Eif2s1, Nme6, Slc38a2, Spop, Atp6v1f, Tmed7, Nupr1, Arl8b,
Pfdn2, Ccdc22, Hadhb, Tcp1, Dnajc3, Tmem254, Chac1, Etf1, Anxa5, Llph-ps1, Vps11, Pitpnb, Rpl6, Plpp5, Gpnmb, Wdfy1, Casp7, Abcf2, Ltap1, Desi2, Rbpms2, Canx, Uap1l1, Adprs, Tmem147,
Hbs1l, Lmbrd1, Stk38, Dnase2b, Cisd1, Yars1, Bzw1, Fkbp11, Abcf1, Arfgap3, Rps10, G0s2, Rps6, Mvd, Lrrc42, Hectd1, Atp6v1a, Nifk, Cnppd1, Rpl12, Gar1, Adh1c, Casp4, Dot1l, Cuta,
Ap1ar, Cldnd1, Dnajb9, Eif2s2, Gdf15, Fbl, Pdrg1, Erlin1, Cdkn1a, Dohh, Mgmt, Isg20l1, Eif4ebp1, Lamp1, Nme1, Gdi2, Psat1, RGD1565157, Rnh1, Klf6, Tars1, RGD1563521, Sc5d, Tgoln2, Haus8,
Rsad2, Lamtor3, Fosl1, Herpud1, Msmo1, Wdr12, Rpf2, Paics, Tprg1l, Idi1, Hmox1, Atp6v0b, Dynll2, Slc25a30, Sars1, Timm8a1, Psph, Spns1, Grhpr, Pmvk, Tsc22d2, Pdcd6, Eef2, Comtd1, Hspa5,
Ddx1, Asns, Cox17, Iars1, Npm1, Atp6v1h, Armc10, Hspa8, Commd6, As3mt, Anpep, Lgals3, Srm, Stk10, Npc2, Acsl4, Hspb8, Slc35f5, Mrto4, Kmt5a, Zc3h15-ps3, Pip4p1, Pacc1, Tecpr1, Nme2,
Ampd3, Tollip, Fen1, Klf4, Snx2, Anapc11, Eef1g, Psma4, Nudc, Grn, Dpp7, Bri3, Trir, Ddx27, Fth1, Lamp2, Vdac3, Pum3, Cdv3l1, Vac14, Ddx21, Rpl23, Stmn1, Acly, Atp5mc1,
Degs1, Zfand2b, Akr1b15, Ypel3, P2ry2, Pole4, Nop53, Rad23b, Ube2b, Plekhb2, Srxn1, Gadd45a, Bckdhb, Stx4, Eef1b2, Pdcd2, Phb2, Ran, Cyp51, Fasn, Alb, Atp6ap2, Psmd4, Ccdc86, Clta,
Tmem38b, Npepl1, Qki, Atg101, Vdac2, Ybx1, Mrps18b, Slc17a5, Slc39a10, Maml3, Tmem256, Ldha, Rps11, Atf3, Atp2b1, Fads3, Vegfb, Lars1, Pcbp1, Plin3, Wbp2, Rnasek, Fkbp1a, Ube2f, Gtpbp2,
Utp3, Pmm2, Rps3a, Map2k1, Rps5, Yae1, Zwint, Secisbp2l, Cmss1, Pabir1, Slc3a2, Pcca, Ndrg1, Atp6v1c1, Tmbim6, Anxa2, Skap2, Myc, Ccng1, Cnn3, Lcn2, Ipo4, Sod2, Scmh1, Gars1,
Akt2, Dennd5a, Osbp, Ctsl, Eif3a, Rps17, C1qbp, Optn, Oser1, Brk1, Glmp, Mapk6, Manf, Manba, Lamtor1

Down-regulated or lower (335):
Dhrs1 Cryab Clu Mpc1 Nme3 Avpr1a Itih3 Mtmr11 Pnrc1 Sh3bgr Rnf5 Pawr Adtrp Fabp7 Ptgr1 Selenow Pyroxd2 Emc3 Psme1 Selenbp1 Vtn Pttg1ip Lsr Sqor Slc25a3
Glul Rack1 Pkdcc Ppp1ca LOC100125365 Irf1 Rbis Irf7 Apoa2 Slc39a4 Ang Gc Cope Myh9 Tes Cpn1 Hadh Akr1a1 Tpt1 Cyp2c22 Nedd4 Cfl1 Serpinb9 Ubl3 Havcr1
Hsd17b6 Khk Depp1 Ostf1 Gstp1 Serpina3n Hnrnpa1 Agrn Adora3 Plat Dynll1 Psma1 Fabp1 Mal2 Ppfibp1 Actl6a Tmem14c Ebpl Serpina10 Acta1 Ldhal1 Rps15 Prdx1 Dnpep Cxcl16
Rbbp7 Cldn3 Dpp4 Cyb5a Urod Adm Nedd8 Gldc Tagln Cops9 Arhgap8 Vegfa Ilk Cox7b Cyp3a23-3a1 Mdh2 Ywhah Gsta2 Gclc Ndufa5 Ndufb8 Rarres2 Pdk1 Pah Dync1i2
Dstn Atp5po Palm2akap2 RGD1561181 Enpp1 Selenop Adi1 Acadm Sox4 Pgam1 Plbd2 Rbp1 Apcs Mtarc2 Snx3 Alad Tst Mxd4 Proc Dio3 Mrpl16 Acadl Psmc1 RGD1564906 Psmb10
Vps25 Sparc LOC685548 Dcakd Mgat1 Tram1 Plaat3 Bsg Gstt3 Nipsnap1 Psmb9 Psma2 Bnip3l Pdlim1 Rab17 Selenof S100a16 Wdr1 Cd302 Apoa1 Atp5pb Sorbs2 Gda Pigr Slc22a18
Sptbn1 Serpina3m Vps9d1 Trak2 St3gal6 Trap1 Pkp2 Rnase4 Itih4 Dus1l Col18a1 Decr1 Rnls Apoe Cyp3a18 Itm2c C1h11orf58 Swi5 Psmc2 Cr1l Cdh1 Stap2 Alg5 Spp2 Orm1
Pon1 Msrb1 Sar1b Nlgn2 Tsc22d1 Cxxc5 Yipf1 Atp5f1a Tmem50a Tagln2 Cnp Hsbp1 Psma5 Rida Urah Psmb7 Egln3 Hnrnpm Prdx2 Copz1 Atp5mc2 Cp Pkig Mrps33 Ndufaf8
Stmp1 Gypc Ube2z Ugt2b15 Anapc2 LOC120101643 Apoc1 Serping1 Ca3 Acta2 Pfdn1 Vkorc1 F10 Cyp2c6 C2 Wfdc2 Egln1 Mgst1 Tubb4b Rpl10 Cyp2e1 Gbe1 Baat Ei24 Acaa2
Map2k5 UGT1A6 Eci3 Mif Cav1 Plcg1 Cyp1a2 Carhsp1 Id3 Snw1 Cpb2 Tspan3 Cxcl11 Cxcl9 Calm3 Atp1b1 Cideb Uqcrh Pdia3 Tspan31 Cyp4f6 RT1-Da Tmem223 Pdcd6ip Tmem176a
Emc10 C4bpa Rps8 Pecr Srd5a1 Fam3a Babam2 Rhoc Higd2a Copb2 Ube2l6 Prdx4 Acadvl Use1 Akt1 Ptpn21 Tsen34 Cxcl1 Ugdh Mfge8 Sdhb Dusp3 Tpm4 Pdlim5 Rpl39
Lgals3bp Cd74 Pgrmc1 Auh LOC100910973 Ndufb10 Nipsnap3a HSD3B Pbld1 Esd Uqcrc2 Tubb5 Arf4 Ccn2 Bcap31 Rps19 Aldh3a2 Zfp36l1 C13h1orf115 Slc40a1 Hmgn3 Slc12a7 Psme2 Slc16a3 Macroh2a1
Lurap1l Tm4sf4 Tgm2 Vmp1 Naxe Hp Rnf114 Psmb3 Slc4a4 Arl6ip5 F5 Gstm1 Gsta3 Pfdn5 Tmed10 Cavin3 Mrfap1 Csrp1 Tmem205 Pnp Calm2 Akr7a3 Azgp1 Net1 Tbca Atp5f1d
Ephx1 Ndufb11 Hprt1 Pck1 Hmgn1 Flna Nfe2l2 Cdc42 Cdc50a
